# Paliperidone

Organism: Homo sapiens
Source: Harmonizome dataset DeepCoverMOA Drug Mechanisms of Action
Set type: drug perturbation
Association: gene-small molecule associations by differential expression of gene following small molecule perturbation
Measurement: protein expression by mass spectrometry

High expression (100):
ZNF397, TMEM41B, PLD6, REPIN1, ZC3HAV1, ZNF799, ZNF669, TRIB1, FLYWCH1, ZNF268, ZFP37, RCOR2, FBXL3, NEK4, RAC3, ZCCHC9, CMC1, SLC6A9, TIFA, CEMIP2, TMEM192, RPL26, NDUFA5, LCMT2, HCFC2,
CIAO2A, ZFP64, SGMS2, PALB2, PRKX, ZNF267, DIXDC1, MKNK2, SLF2, SHROOM3, DLG1, NDEL1, KLHDC8B, BPTF, BOK, E2F7, NAA38, WNK2, GRAMD2B, TRIM37, SENP7, BAD, SUSD1, ZHX2, ZNF317,
ZNF22, ZBTB41, ZFP91, ADGRF1, CEP290, DOLPP1, CAPN15, SRD5A3, OBSL1, GPN3, TRERF1, NOVA2, TOMM40L, TTC21B, NLRX1, NPNT, SUGCT, CPE, TMEM9, PPP1R14C, ZC4H2, ZNF264, COX11, TTLL5, CNOT6L,
CENPL, RNF138, DTX3L, SPCS2, KAT6B, PRKD1, NOP16, KLHL8, KMT2E, KMT5A, CKM, NDFIP1, DCLRE1B, SLC2A4RG, DPP4, GLUL, PKMYT1, MAT1A, NCKAP1L, HNRNPK, PUM1, CYTH3, KLHL13, CEP55, LAMA5

Low expression (99):
ARG2, NOVA1, PLEKHA8, PXN, NIPA1, SNRPC, SLC5A6, FKBP1A, ABAT, LAMP2, FUBP1, AGPAT4, HSBP1, CFAP36, MCRIP1, MTHFD2L, PRMT2IP, JUN, AZGP1, HSP90AA4P, ANKRD26, JPT2, PYGO2, RPS25, CDK2AP1,
CCDC158, SLC9D1, DERPC, KCTD5, HMOX1, ZNF428, ZYX, ZNF823, F8, TMEM161A, ACTBL2, ACTN4, PDE3B, CRTC3, ANKRD39, PSAP, LIPA, C1orf52, TSC22D4, TPM4, RGS19, DEAF1, TACC3, WTAP, POLH,
ZNF431, ENY2, CCDC117, UQCR10, VTN, FBRSL1, TRAPPC6B, ZNF729, TAF10, CPN1, RCN1, PRMT2, UBXN1, NDST1, ATXN1L, RND3, KIAA1191, SLC44A2, HDGF, METTL9, GDF15, BCL9L, PPP2R3A, HBA1, CARD19,
CCDC85C, TET3, CIRSR, MTF1, KDELR1, QTRT1, KIAA0753, NOMO1, ENO1, FAM89A, YIF1B, LRRC8D, EMD, OSTM1, TMEM183BP, ALPK3, RNASET2, GCC1, TSSC4, ANO10, PLCD1, AURKAIP1, CHURC1, MRPL50

Link: https://pubchem.ncbi.nlm.nih.gov/compound/115237
